Changes In DNA Methylation In Parietal Lobe Region Of HD Vs Control GSE72778
Homo sapiens, Enrichr library HDSigDB Human 2021

Study: GSE72778
Set type: gene signatures collected for Huntington's disease research
Resource: https://www.hdinhd.org/

Genes (188):
G6PC3, DPYSL4, FMC1-LUC7L2, AK9, DNAJC17, SEC11A, FMC1, RABGGTB, TTC23, ADGRL3, SFRP5, BRMS1, ZNF275, IKBIP, FARP1, PRDM7, C1QL1, FXYD7, PSD4, GREB1, TRIOBP, KCTD5, SYNGAP1, SPATS2L, ESYT2,
BAZ2B, DDO, PRR14L, TRIM45, ATP5MC1, PCDHB8, NPY1R, ATF7IP, EBF3, APAF1, ZIC5, RANBP2, VAV2, CCDC181, ARHGAP11A, LDOC1, TSPYL5, EFNB3, STRN, ALKBH7, ZNF185, MIR488, TUBA3C, NFIC, IGF2,
PUS7, WDR90, XK, HS6ST2, CNTNAP2, FABP3, GNAO1, HTT, PRDM9, FXYD6P3, SLC25A5, TUBA3D, TOMM20, NPY, AFG3L1P, CBX5, DKKL1, B3GNT3, JAKMIP3, IMPDH1, IGF2-AS, FAM216A, SPATC1L, OCA2, ZNF668,
ART5, ATAD2, CASP9, RPL14, ADCK2, RNF39, FXYD6, FANCL, USP27X, MEIOB, BAALC, BLOC1S4, MAPT, DGKZ, PER3, MIR423, PPP2R3A, ZC3H18, CHN2, PDHA2, SACK1B, IREB2, JMJD1C, CD80, HPCAL1,
REV3L, STEEP1, SLN, YAP1, HUWE1, LSM5, IER3, GPN3, RIN1, HNRNPA1L3, LRRC28, CD99L2, DIO2, NSRP1, TXLNG, KRT82, SNRNP40, FZD10, HNRNPA1, AIG1, KCTD9, CTNNA2, SCGN, TEAD2, UBA1,
NOP58, PADI2, DNAJC8, FIG4, GCAT, LINGO3, CDCA2, H2AC4, PCDHB13, UQCC2, ZMPSTE24, L3HYPDH, GINS1, DDX3Y, SND1, ZNHIT2, HNRNPA1L2, FERMT2, DYNC1I2, RPL32, RFTN1, SLC25A44, H2AC8, CLYBL, SYCE3,
OVOL1, ZNF646, MPHOSPH6, HYI, NPHP4, NMNAT3, ARPP19, MAP2K1, NCOR2, DLL1, H3C13, TDRKH, ASAP1, CDSN, H3C14, SOX18, EMP3, SLC8A1, ZCCHC7, PTPRN2, CFAP251, ASTN1, SPATC1, WNT6, MRPL3,
HOXA4, GPR108, LRP2, XRCC2, YBX2, BLCAP, CLPTM1, UBTD1, H3C15, ISOC2, LHFPL6, TSEN15, PGRMC1
